BRD-K12393722_1-benzhydryl-4-[(5-methyl-4-nitroisoxazol-3-yl)carbonyl]piperazine BRD-K12393722_VCAP_24.0_h_10.0_um
Homo sapiens, Harmonizome dataset LINCS L1000 CMAP Signatures of Differentially Expressed Genes for Small Molecules

Set type: small molecule perturbation
Association: gene-small molecule associations by differential expression of gene following small molecule perturbation
Measurement: gene expression by L1000 assay

Increased expression (41):
1060P11.3 ADM ARL4C CA2 CHI3L1 CLEC2B CX3CR1 DKK3 DLK1 EPAS1 FCGBP FGFR2 FOXF2 FXYD6 GAL GPM6B HMOX1 HSD17B2 HSP90B1 HSPA1A ID4 IER5 IFI27 IGF2BP3 IGKV4-1
LAPTM4B MEIS2 MFAP2 MT1E MX1 NES PBX1 PDPN PROM1 PXDN RBP1 RTN2 SCG5 SCGB2A1 SOX17 SST

Decreased expression (33):
- ACSL1 (acyl-CoA synthetase long chain family member 1)
- ADAMTS1 (ADAM metallopeptidase with thrombospondin type 1 motif 1)
- ARL6IP5 (ARF like GTPase 6 interacting protein 5)
- CCL20 (C-C motif chemokine ligand 20)
- CMPK1 (cytidine/uridine monophosphate kinase 1)
- CSGALNACT1 (chondroitin sulfate N-acetylgalactosaminyltransferase 1)
- CST3 (cystatin C)
- CYFIP2 (cytoplasmic FMR1 interacting protein 2)
- DCK (deoxycytidine kinase)
- DYNLT3 (dynein light chain Tctex-type 3)
- EZH2 (enhancer of zeste 2 polycomb repressive complex 2 subunit)
- GPD1L (glycerol-3-phosphate dehydrogenase 1 like)
- HACD2 (3-hydroxyacyl-CoA dehydratase 2)
- HOXC6 (homeobox C6)
- IFRD2 (interferon related developmental regulator 2)
- IMPDH2 (inosine monophosphate dehydrogenase 2)
- MGP (matrix Gla protein)
- NKX3-1 (NK3 homeobox 1)
- NME4 (NME/NM23 nucleoside diphosphate kinase 4)
- NPM1 (nucleophosmin 1)
- ODC1 (ornithine decarboxylase 1)
- PRPF4 (pre-mRNA splicing tri-snRNP complex factor PRPF4)
- PTGDS (prostaglandin D2 synthase)
- QPCT (glutaminyl-peptide cyclotransferase)
- SDC2 (syndecan 2)
- SNHG32 (small nucleolar RNA host gene 32)
- SPCS1 (signal peptidase complex subunit 1)
- STEAP1 (STEAP family member 1)
- TBC1D4 (TBC1 domain family member 4)
- THAP11 (THAP domain containing 11)
- TNC (tenascin C)
- TSPAN8 (tetraspanin 8)
- TSPYL5 (TSPY like 5)
